Silenced gene: EFNB1
Species: Homo sapiens
Database: CM4AI KOLF21J CRISPRi Gene Perturbation Atlas, Harmonizome

Up-regulated genes (221):
WFDC6, PRM1, ABCB11, IL12RB1, AFM, PTCRA, VCX3B, C5orf46, STXBP3, TFEC, ELAVL4, AKR1C2, NAT2, GRIA3, PECAM1, DOK7, KLF1, TNFRSF9, OR10H5, PODN, ZMYND11, ADAMTSL5, CSNK1A1L, ZNHIT1, MS4A13,
STING1, EGR3, ATOH7, BARHL2, NR0B1, CHRM4, PSG8, OR52N2, PDE7B, ZNF365, PELI1, CSNK1E, PLA2G2C, CCR9, ARHGAP20, TCEA3, LFNG, CCDC197, DPEP2, ZMYM6, SVOP, GPR4, UTS2, SKA3, CCN5,
LSP1, ST18, P2RX1, TRAPPC8, NPBWR1, KRT17, SLITRK1, ADGRG1, OR51B5, UGT3A1, TSHZ1, AP5B1, EPPIN, SLC20A1, SPAAR, NR4A3, PGAM1, KMT2E, SPAG8, LRRC24, ZNF264, ATP10B, SERPINC1, ERVW-1, CPA2,
DQX1, FNDC1, ANO3, ANKRD40CL, LGALS9C, CALHM3, TCF21, TEX52, OR2A1, FAM131C, HBA2, CYP2E1, LRRD1, TTLL8, BTBD16, ETV1, RUMY4, UPF1, FGL1, C9orf152, ASPA, KRT15, SNRPC, C1QTNF9B, NUTM2D,
DERL3, GREM1, SEC14L3, PRSS41, CHERP, SLITRK6, SRCIN1, OBI1, NRAP, MYL12B, ASCL3, SAA1, INSRR, HES4, IL19, CCNQ, CPA3, EXOSC3, RBBP7, FAS, RAX, CARMIL3, OC90, ELOA2, BATF,
ZNF593OS, CTRB1, OSGIN1, PPBP, EPB42, CLEC1A, CDKN2A, MYOM2, ZSWIM9, KCNJ9, MRPL9, SLC34A3, GC, LHPP, SCRT2, CTAG2, KLHL33, KRTCAP3, POU4F1, GNA15, GPX5, PDZD9, ASB15, FOXC2, RGS20,
HDC, OLIG3, NT5C, TBCD, AQP1, CLEC6A, ASGR2, FNDC9, ADAMTSL2, STYXL2, TFAP2A, CEACAM16, CCL25, NAPSA, EVPLL, DCST1, NPFF, TLE6, RNF13, NPIPA7, SOX1, NYAP2, CT55, CACNG2, TIMD4,
ZNF703, FSHR, MSC, FABP2, ECM1, LST1, GNRH2, PTK6, ZNF428, TMCO6, CTAGE1, TSNAXIP1, KCNJ1, SETSIP, PSMA8, BANF2, TRIM74, CDK6, SLC39A1, PPIAL4G, SIAH2, FMO2, MALSU1, BMAL1, TNFSF15,
CCN6, ODF4, WFDC1, LHFPL7, MRPS34, OXER1, ZNF649, RABIF, SP3, CCDC83, OLIG2, ACVRL1, H4C14, GATA2, KCNJ15, TOMT, EPGN, AGR2, NPAP1, UBE2U, EFCAB3
